Increased/decreased drug resistance in HAP-1, TAK-901 200 nM
Homo sapiens, BioGRID ORCS

The authors screened for human ubiquitin pathway genes, including 629 E3 ubiquitin ligases and 56 deubiquitinating enzymes (DUBs), whose knockout led to increased resistance to the specified drug (positive log2fc) or increased sensitivity to the drug (negative log2fc).|Biological process: Mitosis

Cells: HAP-1 (Chronic Myelogenous Leukemia Cell Line)
Setup: Drug Exposure, 8 Days, TAK-901 200 nM
Phenotype: response to chemicals
Library: CRISPRn (Hundley, 2021) (CRISPRn, knockout, Cas9)
Format: Pool, positive and negative selection
Genes scored: 697
Analysis: Log2 Fold Change (L2FC)
Hit criterion: Score.1 (Log2FC) <= -0.3 AND Score.2 (p-Value) <= 0.01 OR Score.1 (Log2FC) >= 0.3 AND Score.2 (p-Value) <= 0.01
Study: Hundley FV (2021), PMID 33539788

Hits (16):
- RNF19B (ring finger protein 19B): Log2FC -0.523
- HUWE1 (HECT, UBA and WWE domain containing E3 ubiquitin protein ligase 1): Log2FC -0.504
- STUB1 (STIP1 homology and U-box containing protein 1): Log2FC -0.468
- RNF19A (ring finger protein 19A, RBR E3 ubiquitin protein ligase): Log2FC -0.443
- VCPIP1 (valosin containing protein interacting protein 1): Log2FC -0.362
- PCGF3 (polycomb group ring finger 3): Log2FC -0.327
- UBR5 (ubiquitin protein ligase E3 component n-recognin 5): Log2FC -0.322
- PRPF19 (pre-mRNA processing factor 19): Log2FC -0.309
- KEAP1 (kelch like ECH associated protein 1): Log2FC 0.321
- MIB1 (MIB E3 ubiquitin protein ligase 1): Log2FC 0.348
- KLHL20 (kelch like family member 20): Log2FC 0.364
- KCTD10 (potassium channel tetramerization domain containing 10): Log2FC 0.386
- BTBD7 (BTB domain containing 7): Log2FC 0.387
- RNF11 (ring finger protein 11): Log2FC 0.395
- CNOT4 (CCR4-NOT transcription complex subunit 4): Log2FC 0.469
- SMURF1 (SMAD specific E3 ubiquitin protein ligase 1): Log2FC 0.602
